Organism: Homo sapiens
Source: Enrichr library LINCS L1000 Chem Pert
Set type: genes differentially expressed after treatment with a drug or compound
Resource: https://clue.io/

Up-regulated or higher (94):
- HSPH1 (heat shock protein family H (Hsp110) member 1)
- PLCE1 (phospholipase C epsilon 1)
- PTPRJ (protein tyrosine phosphatase receptor type J)
- ADH5 (alcohol dehydrogenase 5 (class III), chi polypeptide)
- KIRREL1 (kirre like nephrin family adhesion molecule 1)
- MBNL2 (muscleblind like splicing regulator 2)
- CDH10 (cadherin 10)
- ZNF148 (zinc finger protein 148)
- AIPL1 (AIP like 1 HSP90 co-chaperone)
- EDEM3 (ER degradation enhancing alpha-mannosidase like protein 3)
- PROS1 (protein S)
- PPWD1 (peptidylprolyl isomerase domain and WD repeat containing 1)
- SYNGR3 (synaptogyrin 3)
- AASS (aminoadipate-semialdehyde synthase)
- IL2RB (interleukin 2 receptor subunit beta)
- ATP11B (ATPase phospholipid transporting 11B (putative))
- PLCB3 (phospholipase C beta 3)
- ADCY9 (adenylate cyclase 9)
- UNC93B1 (unc-93B1 regulator of TLR signaling)
- CHMP1A (charged multivesicular body protein 1A)
- ADAMTS7 (ADAM metallopeptidase with thrombospondin type 1 motif 7)
- EP300 (EP300 lysine acetyltransferase)
- PTGES (prostaglandin E synthase)
- CD81 (CD81 molecule)
- FAM234B (family with sequence similarity 234 member B)
- ECEL1 (endothelin converting enzyme like 1)
- ZWINT (ZW10 interacting kinetochore protein)
- ZSCAN5A (zinc finger and SCAN domain containing 5A)
- IL16 (interleukin 16)
- ARF6 (ARF GTPase 6)
- UBQLN2 (ubiquilin 2)
- INF2 (inverted formin 2)
- ATF7IP (activating transcription factor 7 interacting protein)
- ERGIC3 (ERGIC and golgi 3)
- CLIP1 (CAP-Gly domain containing linker protein 1)
- APOE (apolipoprotein E)
- CYP2W1 (cytochrome P450 family 2 subfamily W member 1)
- OGFRL1 (opioid growth factor receptor like 1)
- PSMB5 (proteasome 20S subunit beta 5)
- CCL17 (C-C motif chemokine ligand 17)
- PMM2 (phosphomannomutase 2)
- PTK2B (protein tyrosine kinase 2 beta)
- ZWILCH (zwilch kinetochore protein)
- CDK10 (cyclin dependent kinase 10)
- HRC (histidine rich calcium binding protein)
- LOX (lysyl oxidase)
- GAA (alpha glucosidase)
- LMO4 (LIM domain only 4)
- IGHM (immunoglobulin heavy constant mu)
- ACTG1 (actin gamma 1)
- ADRA1A (adrenoceptor alpha 1A)
- CAPRIN1 (cell cycle associated protein 1)
- LOXL1 (lysyl oxidase like 1)
- AK2 (adenylate kinase 2)
- CDHR1 (cadherin related family member 1)
- APMAP (adipocyte plasma membrane associated protein)
- PROM1 (prominin 1)
- OAT (ornithine aminotransferase)
- PRR14 (proline rich 14)
- EI24 (EI24 autophagy associated transmembrane protein)
- COLGALT2 (collagen beta(1-O)galactosyltransferase 2)
- VPS26C (VPS26 endosomal protein sorting factor C)
- BUB1 (BUB1 mitotic checkpoint serine/threonine kinase)
- ALDOB (aldolase, fructose-bisphosphate B)
- IRS4 (insulin receptor substrate 4)
- TMEM59L (transmembrane protein 59 like)
- HTR5A (5-hydroxytryptamine receptor 5A)
- BHLHE40 (basic helix-loop-helix family member e40)
- SNHG20 (small nucleolar RNA host gene 20)
- EDA (ectodysplasin A)
- ERLIN1 (ER lipid raft associated 1)
- CALU (calumenin)
- KCNN1 (potassium calcium-activated channel subfamily N member 1)
- ARHGAP11A (Rho GTPase activating protein 11A)
- ZNF821 (zinc finger protein 821)
- MELK (maternal embryonic leucine zipper kinase)
- FDFT1 (farnesyl-diphosphate farnesyltransferase 1)
- CASKIN2 (CASK interacting protein 2)
- CEP76 (centrosomal protein 76)
- PRPF18 (pre-mRNA processing factor 18)
- HNRNPA3 (heterogeneous nuclear ribonucleoprotein A3)
- GLUL (glutamate-ammonia ligase)
- DICER1 (dicer 1, ribonuclease III)
- CLN3 (CLN3 lysosomal/endosomal transmembrane protein, battenin)
- OR10J1 (olfactory receptor family 10 subfamily J member 1)
- DDB2 (damage specific DNA binding protein 2)
- ADAM11 (ADAM metallopeptidase domain 11)
- CCL5 (C-C motif chemokine ligand 5)
- RAC2 (Rac family small GTPase 2)
- DDX31 (DEAD-box helicase 31)
- CPD (carboxypeptidase D)
- ZXDC (ZXD family zinc finger C)
- ZXDB (zinc finger X-linked duplicated B)
- ITGB2 (integrin subunit beta 2)

Down-regulated or lower (99):
ABCA5, ABCA6, ACTB, ADAM5, ADGRB1, ALAD, ALDH6A1, AMD1, ANKHD1, APLNR, APOOL, ARHGAP35, ARL1, ASAP3, ASMT, ASPN, ASTN1, ATF5, ATP2B1, ATP6V1D, ATP8B4, BABAM2, BAHD1, BBS10, BCL2,
BCLAF1, BEAN1, CACNB1, CAPN9, CAPRIN2, CASKIN2, CCDC15, CD7, CDH2, CEP85, CES3, CLSTN3, CMPK1, CPNE3, CRB1, CREBZF, CSRP2, DHX9, DNAJA2, DUSP3, DYNLL1, DYRK1B, EED, EIF4EBP1, ETF1,
FGFR2, FKBP4, FOLH1, FRAT1, FRAT2, FRZB, GABBR2, GAP43, GAR1, GIPC1, GOLGB1, GUCY1A2, ICMT, IFNA2, IKBKE, INO80B, INPP1, IPO9, ITCH, KCND3, KEAP1, KIF14, KIFBP, LAGE3, LHCGR,
LLPH, LSM14A, MAPK9, MLLT11, MTCL1, MYL9, NET1, NOX1, NPEPL1, NRSN2, NT5DC2, OPLAH, OXLD1, PIP4K2B, PLP1, REEP4, RPA1, RPL18, RREB1, SATB1, SOX11, SPEN, TRAM2, WIPF2

Set: CPC008 MCF7 24H-ncgc00242340-01-10.0
